# Dirithromycin

Organism: Homo sapiens
Source: Enrichr library LINCS L1000 Chem Pert Consensus Sigs
Set type: genes differentially expressed after treatment with a drug or compound
Resource: https://maayanlab.cloud/sigcom-lincs/#/Download

Up-regulated or higher (248):
SLC5A6, NRXN2, HEPH, CEMIP2, TCF21, PLPP3, CASP10, SIX2, TTC38, TOMM20, IQGAP2, DPYSL2, IFIT1, MPZL1, MAOA, TAF5, RARRES2, EPB41L3, CLEC2B, DNAJB6, HERC5, ST6GALNAC2, WDTC1, CTSK, SNAI2,
MFAP4, MMP12, LGALS1, FRZB, PAPSS2, SPINK1, C4BPB, PTGIS, AGT, HMGN3, LTF, OLFM4, NEO1, MFAP3L, CYP1B1, GSTM3, DDAH1, CLEC10A, PDE4A, EGR2, CAVIN3, KCTD12, DENND1B, PID1, FCGBP,
ABL1, ACTC1, ITGA8, SATB2, DNAJB1, IRF7, TMSB15A, TSPAN8, PCK2, LASP1, WFDC1, TXNDC9, NDNF, MYH11, CFH, OLFM1, CXCL13, GNAL, CSTF2T, CBX1, SLC25A13, GCHFR, IFI44, NELL2, HS2ST1,
C1R, CRISPLD2, BAD, LY6H, OTULINL, ETV5, HOXC6, PSIP1, CCND2, CALML4, CXADR, RCBTB2, ASS1, LARP1, IDO1, MXRA7, DIO1, FGL2, SPATA20, LEF1, SLC1A1, ALG8, ROBO1, PCSK1N, CCR2,
NAT1, MGAM, KCNAB1, TP53, IFI6, CANT1, CSRP2, SULT1A2, HNMT, NEDD9, FKBP9, KCNK12, IFITM1, IL2RG, EMP2, CDK13, EPHA3, LY96, SYNM, AEBP1, GPATCH8, SARAF, VOPP1, CCN3, MMP9,
RHOB, ARHGDIB, ECI1, SERPINE2, LPCAT1, GALNT3, RNF19B, CYCS, HOXA10, SCRG1, HDAC9, MATN2, ZNF423, PIR, NFATC3, TPH1, CX3CR1, TRIM36, PMP22, PODXL, NCAM1, GBP1, PTP4A3, PRMT2, KLK2,
POSTN, RCAN2, CDK6, ADCY9, TGFB1, CRIP1, NR2F6, DACT1, ATP5PD, CA10, CASP1, ANK2, PMEL, TBX2, GGT1, ORM1, EIF4EBP2, NUP85, SPINT2, PBX3, NKX3-1, STC1, ADO, LUM, ATP2A3,
BST2, FBP1, NAAA, NUDT4, NHERF1, RECK, KRT19, ANOS1, LGALS2, SORD, SERPINA1, MSH6, STXBP1, KANK2, CD93, NEFH, PQBP1, PAK1, SOCS1, PRR13, SCUBE2, COL3A1, SGK1, WEE1, CPQ,
ANKMY2, SLC4A4, PTGER4, CERK, RBM34, RPS4Y1, GJA1, CLNS1A, ANXA2, COIL, CLCA1, MGP, STX3, PTPRN2, EDNRB, PRPSAP1, NACC2, CTNND2, GNPTAB, IDH1, DCPH1, TSPAN13, LSM5, CDC42EP3, SEPHS2,
CNN1, STS, APPBP2, AGR2, NXN, GPER1, CCL19, ABCG2, ARHGEF3, MEIS2, SORBS2, CH25H, STON1, ADAMDEC1, CLEC11A, PPM1H, FABP1, LTBP1, PLXNC1, GRAMD4, TAX1BP3, DIPK1A, GHR

Down-regulated or lower (239):
CRCT1, CCL18, CXCL12, BCL11A, GABARAPL2, PLAU, SERPINB9, F2RL1, CYTL1, CXCL8, REXO2, TMEM158, MT1E, S100A8, HAL, PPOX, FIS1, CXCL1, RPS5, TNFRSF12A, IDS, DAXX, GTF3A, DEFB1, TMEM123,
MPP1, EIF5, PFN2, ADIPOQ, KLK8, PLAGL1, STX1A, PNRC1, MPO, PLCB1, ERO1A, TCF4, DEFB4A, MYO5C, ETHE1, CNN3, FBN2, TES, FZD6, CST3, RTL8C, TM4SF1, LRRC17, ERH, FAM13A,
KLK6, ZNF586, IRAK1, TGIF1, HSBP1, MT1G, HSPA1A, S100A2, PDAP1, CD59, HBP1, TLE4, ADH1B, GNB2, OLFML2A, GNAS, SLPI, IMPDH2, CAV2, RDX, GPX3, ITGA6, GPX1, GINS4, PLAUR,
CD9, CITED2, HOXB2, CASK, BAALC, CETN2, NNT, CXCL2, CRELD2, MANF, TMEM230, AHNAK2, PLIN3, ID1, LOXL2, SOX11, LY6D, SRSF5, KRT7, RFC5, CAV1, PALMD, SERPINB2, CD55, DHCR7,
ACYP1, CST6, ZNF185, MAL, IFRD2, PTGS2, CTSG, S100A14, PCK1, LDOC1, PPIF, BEX4, AREG, DLK1, NNMT, TNFAIP3, AKR1B10, C1QTNF3, YME1L1, G6PD, SCEL, NAMPT, PHF11, BIK, S100A9,
FABP4, SSR4, TTC17, HMG20B, RELB, CCDC28A, ZNF160, CD164, CLU, KLK7, RPL10, CCL20, RHCG, RABAC1, RGCC, AQP1, CBLB, S100P, SRPX, FGF13, ATP9A, DNAJB9, SIK1, S100A7, TNFRSF21,
SNRPB, EDEM2, BEX3, SLC1A3, COG5, SMOX, ZNF117, KLK10, DFFA, ASPH, SELENOP, CDC25B, SLC16A1, WASHC5, BCL2A1, ZNF91, MCOLN1, TSPO, TNFRSF10B, THBD, PPARG, EIF5A, SPRR1B, ATP6V1D, TPM2,
RUVBL1, ALOX15B, STAB1, BID, CDKN1A, EREG, FOXO1, AMIGO2, DLST, CD36, GPSM2, SNX3, PERP, HEATR1, DDOST, PTX3, MCL1, MT1F, UPK1B, ANPEP, PRMT1, DHRS3, NMU, SLC75A1, NFKB2,
NPIPB3, RBP4, SOD2, PDGFRL, TNFAIP2, UBE2H, IL18, KRT81, KCNN4, SERPINB3, GYPC, ATP6V1F, MS4A3, LRRC37A3, GRB14, LPL, EDEM1, HSPD1, TMED9, TNFAIP8, CIAO2B, PI3, CLIC5, ZNF410, MGLL,
ELK3, NDRG4, DCBLD2, OSMR, GTF2H3, EGR1, ABCG1, ELANE, PON2, CALR, TRIM16, SEMA3A, SFRP1, BBOF1
